# Lacidipine-1 mg/kg in Corn Oil-Rat-Heart-1d

Organism: Rattus norvegicus
Source: Enrichr library DrugMatrix
Set type: genes differentially expressed in rat or human cells and tissues after a compound
Resource: https://ntp.niehs.nih.gov/drugmatrix/

Up-regulated or higher (302):
Oxr1, Ctsd, C1qbp, Ppp1cc, Tle5, Npm1, Hcfc1r1, Ptcd3, Hnrnpm, Scn7a, Cops4, Apoe, Rpl32, Gpr21, Txn1, Adamtsl4, Ldha, C1h11orf58, Slu7, Dcn, Psma2, Ptp4a3, Cox17, Adprhl1, Atp5mc2,
Ckap5, Plekhf1, Ola1, Dhrs7c, Ap2m1, Sgta, Tmed7, Bola1, Rnf7, Alad, Pdlim1, Cuta, Slc4a3, Pitpnb, Abcf1, Btbd8, Klc4, Fbxw5, Ccdc141, Tob2, Rps15, Itga7, Tnfsf12, Psmc1, Tfam,
Rps10, Pdrg1, Rbis, Prdx1, Nedd4, Tmem50a, Pabir1, Ramp2, Rrp7a, Bpnt1, Hadh, Sesn1, Dmac1, Pcolce, RT1-DMb, Mrpl18, Mcrip2, Ipo7, Fkbp1a, Ndrg4, Ttn, Fcna, Hspb6, Cisd3, Macrod1,
Nudt7, Kmt2b, Rack1, C1qb, Nek7, Stmn1, Angel2, Vps25, Acadm, Pla2g5, Mmp14, Rpl23, Plec, Ndufb10, Tmem223, Prdx2, Ppa1, Vim, Ehd2, Sh3bgr, Nsa2, C1qa, Timp4, Fth1, Mterf4,
Mgp, Ephx2, Dlat, Tyrobp, Stmp1, Tmem82, Retsat, Tprg1l, Hand1, Acad8, Anxa1, Churc1, Lamtor1, Mtarc2, Smyd2, Ctnnal1, Clns1a, Mat2b, Cox5a, Psmb3, Atp6v1f, Cisd1, Ifngr1, Arf5, Snrpel1,
Nedd8, Folr1, Slc4a1ap, Herpud1, Agl, Nipsnap1, Osbpl9, Babam2, Jtb, Ucp2, Slc25a4, Fh, Tmed9, Coq7, Lamtor2, Sult1e1, Mrps5, Dennd5a, Rpl12, Nnt, Inha, Macroh2a1, Babam1, Psme1, Slc25a33,
Lcp1, Micos10, Akt1, Sgcb, Phlda1, Scn1b, Rab11a, Rpl6, Rpl10, Furin, Kcnk3, Rps3a, Pnpt1, Pgp, Mpst, Sae1, Naxe, Gstp1, Anp32e, Mrpl45, Itgb1bp2, Sdhd, Fam76a, Dsp, Carhsp1,
Guk1, Timm13, Rheb, Vkorc1, Rex1bd, Atp5po, Baz1b, Rps11, Hspb8, Cmc1, Cep85, Tuba1b, Coq3, Cyb5b, Dus1l, Nfib, Grpel1, Tpp2, Psmb7, LOC100125365, Wbp1l, Adrm1, Alas1, Tln2, Npc2,
Bsg, Itpa, Bri3, Luc7l2, Pcp4l1, Exosc4, Pkp2, Arhgap21, Pnrc2, RGD1561181, Irak1, Klf15, Sap18, Vegfb, Tmem256, Trak1, Pik3ip1, Ppp2r1b, Cox6a2, Sptbn1, Rapgef5, Abra, Dynll1, Mrpl43, Fgf9,
Lamtor4, Rabl6, Ndufa3, Rnasek, Trappc2l, Mrps25, Rtn2, Stx4, Eif3h, Fam98a, Osbp, Dnajc15, Rps19, Slc25a3, Aoc3, Cs, Med25, Sparcl1, Lamp1, Tmem109, Trip10, Col4a5, Chrac1, Hspe1, Esd,
Phospho1, Jade1, Psmd11, Eif4a1, Mdh1, Obscn, Lrpprc, Npy, Penk, Rps17, Ppif, Psma4, Jam2, Pdlim4, LOC685548, Rnf139, Dph3, Klf9, Hadhb, C1qc, Ndel1, Sctr, Rps20, Fmc1, Urod,
Fam111a, Ubqln4, Hrc, Pxmp4, Polr2f, Mcm3ap, Slc2a4, Clpp, Chchd3, Tarbp2, Sar1b, Ndufs7, Fcgrt, Atp5mf, Crat, Kdelr2, Hspg2, Plin3, Srm, Anxa2, Coq10a, Col4a1, Cdk1, Rpl39, Dgat2,
Atp5pb, Tpt1

Down-regulated or lower (297):
Nap1l4, Hspb3, Apoo, Stat3, Pxmp2, Hrg, Acot13, Ppp2cb, Mrps14, Arl6ip5, Sub1, Etfb, Tpm1, Fhl1, Dstn, Ndfip1, Mrps28, Tns1, Slc30a9, Pdia3, Ptgr2, Rnf114, Dram2, Camk2g, Cd74,
Akr1b1, Pkig, Cmtr1, Dynlt3, Mag, Pacc1, LOC120102456, Hprt1, Eef1b2, Ndufs6, Prph, Rnpep, Timm23, Gbe1, Ybx3, Cryab, Mgat3, Immt, Cox18, Htra3, Gfm1, Sod1, Spcs3, Cox8b, Mrpl41,
Hmga2, Mylk3, Rarres2, Actn2, Sypl1, Brk1, Chst10, Agrn, Nudt4, Lum, Adora3, Mybpc3, Tmod1, Chpt1, Cd36, Klf4, Rnase4, Hspa8, Gask1b, Sert1, Akt2, Secisbp2l, Hk1, Ccnd2, Rbm39,
Ccng1, Mlip, Tmem126a, Rab5if, Prkar1a, Fblim1, Tsen34, Pola2, Rere, Fermt2, Sod2, Snrnp27, Eef1g, Eif4ebp1, Sccpdh, Zfp36l1, Ddit4l, Tfrc, Ubl3, Ywhah, Rbm8a, Cdc42, Itgb1, Mrfap1, Pts,
Idh3g, Canx, Fyttd1, Tnni3, Scn4a, Tent4b, Mims1, Spink8, Anapc11, Cul3, Selenof, Adsl, Zfand6, Snw1, Pklr, Vmp1, Cfl1, Popdc2, Lsm14a, Acadl, Col6a3, Nme2, Atp5f1c, Kcnt1, Hspa5,
Acss2, Atp6v1c1, Fundc1, Acta1, Hmgb1, Ccni, Fam162a, Golga4, Rhot1, Ube2z, Inpp5a, Tie1, Txnip, Usp2, Mmp2, Suclg1, Hmgn1, Med1, Pfkm, Pxdn, Ranbp9, Scp2, Tmem147, Cpd, Sorbs2,
Napa, Echs1, Ndufb8, Rrad, Nptxr, Tceal8, Vps51, Cavin3, Bzw2, Eln, Plcg1, Depp1, Ddx50, Marchf6, Slc38a2, Rps6, Dusp3, Memo1, Rnf10, Slc35f5, Cycs, Mrps23, Mrps35, Papss1, Dync1i2,
Baat, Dst, Nudt3, Vdac3, Smad5, Rtl8a, Nsun2, Atp5mc1, Uba3, Atp5f1a, Vdac2, Arl8b, Rhoc, Cidea, Kgd4, Mtx2, Hsd17b10, Xirp1, S100a16, Acaa2, Wdr1, Fmnl3, Akap17a, Hspb7, Sorbs1,
Btg2, Ndufv2, Tomm20, Uqcrc2, Mpc1, Mif, Clta, Smim8, Dnaja2, Acta2, G0s2, Tpm2, Ciao2b, Tgm2, Cox7a2l, Lypla2, Kmt5a, Pecr, Amfr, Glul, Rnf130, Ankmy2, Coa5, Ibsp, C18h18orf32,
Ndufb5, Plekhb2, Araf, Mrps7, Hibadh, Ugp2, Srsf5, Puf60, Zeb1, Thap12, Lmod2, Inhbe, Ckm, Pcbp1, Nlgn2, Tmem38a, Ccnt2, Pole4, Nexn, Rps8, Cxxc5, Ldhal1, Atp5mc3, Zc3h15-ps3, Tmcc2,
Tspan3, Ndufaf8, Arf4, Klc1, Gja1, Ilk, Ankrd13c, Aldh6a1, Serf2, Timm17a, Pln, Smap2, Faap24, Opa1, Slc12a7, Uqcrh, Krcc1, Clu, Psma5, Sf3b2, Isg20l1, Gpc1, Swi5, Got2, Trim72,
Kank1, Cavin1, Ube2j2, Wsb2, Zfp638, Lamb1, Trappc2, Srsf11, Alas2, Lix1l, Psmb4, Rpl13a, Mlycd, Bola3, LOC690109, Dnpep, Tacr1, Glod5, Btbd1, Son, Capn15, Ptpn11
